Perturbed factor: PBX1 (DataSet_03_326)
Species: Homo sapiens
Database: KnockTF
Method: differential expression after knockdown or knockout of a transcription factor or cofactor; direction is not given

Most changed genes, in the source's order (500):
H19, CALCR, ENPP5, PABPC4L, TIMP3, PBX1, REEP5, ELAPOR1, PROS1, GDF15, PSCA, HINT1, FAM217B, TXNIP, RASD1, FXYD4, SOX3, TUBB3, MGP, STK4, RRM2, EPAS1, POLR3GL, ERP27, CTDSP2,
CEP55, TK1, TMT1A, CORO1A, LGALS1, INHBB, ANXA5, LYRM7, SULF1, PDCL3, S1PR3, HJURP, TFDP1, SLC24A3, NREP, PHLDA2, IFI44, TOP2A, ID2, STK38, ARL2BP, IGFBP5, CDCA8, IFI44L, GPRC5A,
UPK1A, CDCA5, TBC1D9, TMEM144, CFAP119, EIF2S1, KIFC1, ACTG2, CRY2, PKM, IER3, IDNK, AKR1B10, TUBB6, HPDL, C5orf15, TYMS, RAB40B, IGFBP3, AGR3, RAMP3, CYSRT1, DNAJC12, SNORA61, ASF1B,
TLE6, GFRA3, AOX1, RGS16, CCNA2, PRC1, PRSS22, TPX2, DDIAS, EPHA2, IL27RA, LOC93622, CD164, GPR68, NCAPG2, IFIH1, TUBB4B, SLC2A12, ACTA2, GPSM2, GLDN, CLIP4, F2RL1, BST2, CYP2J2,
H2BC11, TMEM26, GCA, EDEM1, ATAD2, TMEM135, C4orf33, OPN3, SEMA3C, TESC, TCEA3, HROB, SPACA6, KRT18, ACSS1, ARF3, PDLIM1, MT1X, PRCP, PNRC2, ZFP36L1, ADAMTS19, RCN1, CAT, CNEP1R1,
GPR160, PCP4, PKMYT1, CDH11, METTL25, SCUBE2, MEX3C, ARPC1B, TGFBI, QPRT, FAR2, ZNF91, PHF21A, KLHL24, HES6, PIK3IP1, IFIT1, SLITRK4, PLEKHS1, GFRA1, STRADB, MELK, CDT1, DDX21, DIS3L,
VPS36, DUSP5, FAM107B, SYNJ2BP, HS3ST3A1, ZFHX3, ACAT1, FZD6, RPL14, ETFA, RHOBTB3, DOK7, FIRRM, CDC20, COX20, ANXA2R, RNASEH2B, GPER1, S100A14, ILDR1, VAT1L, KBTBD11, TPBG, UBE2L6, SLC29A3,
TUBB7P, MX1, ASCL1, UBE2T, MGLL, PTMA, RIDA, CDCA2, HES4, GATM, IGFLR1, CGN, ANLN, PDS5A, STC2, MAFB, FEN1, NYNRIN, EDN1, CA11, WSB2, ESR1, STRA6, PLK4, UBE2C,
TPP1, LANCL1, GALNT4, DLGAP5, SAMD9, SOX2, HERC6, MAT2B, NICN1, TIGAR, SEL1L3, FLJ43681, AURKA, SUSD2, CMBL, FAM133A, TGFB3, B4GALT5, UNC13D, E2F2, LMNB1, ZNF181, CENPM, SNHG9, PBK,
FSTL3, PZP, DNAJB9, CLCF1, MIF4GD, TYRP1, PGR, ZMPSTE24, H2AX, CMYA5, CDCA3, VTCN1, ZNF280D, MIR1228, MBOAT7, SPINT2, ARL14, LMNB2, ZNF25, WASF3, GPR137B, H3C8, KRT8, WWC3, BCL2L12,
C1orf53, SLC66A3, H4C3, RABEP1, RAD54L, PUSL1, PDCD4, SGK3, DCUN1D3, FAM117B, CREB3L4, RAB11FIP2, PHGDH, TUBA1A, CDK2, MAOA, ACER2, CHMP4C, KRT10, RPL23, NUSAP1, PIK3R3, MIR586, PPDPF, IPPK,
UBP1, HSD17B14, PGAP3, WBP1, FAM162A, L1CAM, KCNN4, SERPINB5, ANKRD50, SPIN1, ZNF425, BNIPL, CRKL, LRP8, PARP14, LRP10, GAPDH, SACK1H, LGALS3, CENPT, CCNG1, PARP9, LYSMD2, MVD, SBDS,
MCM2, CAV1, SH3BGRL2, TAGLN, AURKB, KCNJ13, EPB41L4A-AS1, ALDH5A1, CRISPLD2, UHRF1, ADGRV1, CIART, S100A16, ALDH1A3, ACOX2, PITHD1, MATN3, EIF2AK2, LY6E, CDKN3, MCM10, ARMCX2, CASK, BIRC5, HAUS8,
CHFR, IGSF5, DNLZ, LSM6, TAX1BP3, KRT81, SPOPL, IRF3, LINC02875, RNASEH2A, PHF19, ZNF529, TACC3, EPDR1, DUSP2, KIF4A, HOMER3, CENPL, U2SURP, KCNJ8, CAMTA1, LRWD1, SLC35F5, HMCN1, LRRC26,
FRAT2, TAP1, GINS2, YWHAH, SNORA10, HOXC8, CENPA, ZYX, SLX4IP, ARHGEF10, ULBP2, TMEM254, RFC4, SIX4, CNOT3, KIF2C, HEY2, RSPH3, TNFRSF11B, FIGNL1, MTURN, RAB32, CKAP2L, PON2, MYL6B,
ACAD11, ETS2, MCM5, ZNF594, MTMR12, ARF4, DIAPH1, TGFBRAP1, ME1, RACGAP1, SLC39A8, TMEM87B, CENPK, PAPSS2, B3GALNT1, GFPT1, SMARCE1, ZNF260, CBLN3, JUNB, CCNC, SLC35E3, MT2A, CAP1, CGNL1,
RAB13, CAV2, UHMK1, PDE6D, LMNA, HNRNPAB, PKIA, MESP1, MRPS5, ZBED8, ARMCX1, CTSO, KIF22, TAGLN2, RAN, PCED1A, KNSTRN, CRISP3, STIP1, UGT1A6, ARID3A, DUSP14, KLK11, DDX60, BAG1,
LYPLAL1, ARMCX5, ZIC2, VAMP3, SNHG6, LIMCH1, CCNE2, FBXW4, GPX8, BLTP3A, SHROOM3, PCDHB4, VASP, MCM4, AMD1, FKBP1A, SDCBP, ECHDC3, KIF20A, SMAD3, IFI35, SPATA20, SNRPA1, SLC39A10, BUB1,
DEF6, IFT74, PLXDC2, HIPK2, TMEM184C, H2BC21, ACP3, PDCL, SACK1D, RAB30, ACSL1, SEMA5A, MCM3, RECQL4, ST8SIA4, GPRASP3, RBM42, CTXN1, GNPDA1, NCOR1P1, HOXB7, RUSF1, DNAJB1, HERC5, MEX3D,
HMGB3, OFD1, CYSTM1, IFIT2, RRAS2, PSMA4, KIF14, PTPN4, PRSS35, ZNF358, HSD17B8, PFKM, NDUFC1, GPX2, PLEKHG4, PPP1CC, CENPE, EFCAB14, KLF13, TUBD1, LAPTM4A, ZFAND1, RAB33B, EBP, COL4A5
